Organism: Homo sapiens
Source: MSigDB 2026.2.Hs, computational perturbation signatures

Members (145):
- CSPG4 (chondroitin sulfate proteoglycan 4)
- BTBD19 (BTB domain containing 19)
- GOLGA4 (golgin A4)
- PYGB (glycogen phosphorylase B)
- PARP4 (poly(ADP-ribose) polymerase family member 4)
- IL1RAP (interleukin 1 receptor accessory protein)
- OAF (out at first homolog)
- HOXB9 (homeobox B9)
- ACSL3 (acyl-CoA synthetase long chain family member 3)
- TCN1 (transcobalamin 1)
- BCAP29 (B cell receptor associated protein 29)
- ARPC1B (actin related protein 2/3 complex subunit 1B)
- GSTK1 (glutathione S-transferase kappa 1)
- SELENOS (selenoprotein S)
- C11orf24 (chromosome 11 open reading frame 24)
- CTSE (cathepsin E)
- GORASP1 (golgi reassembly stacking protein 1)
- RASSF3 (Ras association domain family member 3)
- ASAH1 (N-acylsphingosine amidohydrolase 1)
- HOXB6 (homeobox B6)
- SGK3 (serum/glucocorticoid regulated kinase family member 3)
- ABHD6 (abhydrolase domain containing 6, acylglycerol lipase)
- MFSD12 (major facilitator superfamily domain containing 12)
- PLAT (plasminogen activator, tissue type)
- CMTM7 (CKLF like MARVEL transmembrane domain containing 7)
- BTD (biotinidase)
- IL1RAPL1 (interleukin 1 receptor accessory protein like 1)
- DUSP4 (dual specificity phosphatase 4)
- MLANA (melan-A)
- BACE2 (beta-secretase 2)
- SPRED1 (sprouty related EVH1 domain containing 1)
- HIGD1A (HIG1 hypoxia inducible domain family member 1A)
- CNPY2 (canopy FGF signaling regulator 2)
- HPS1 (HPS1 biogenesis of lysosomal organelles complex 3 subunit 1)
- ACAA1 (acetyl-CoA acyltransferase 1)
- LGALS3 (galectin 3)
- EOGT (EGF domain specific O-linked N-acetylglucosamine transferase)
- SPRY2 (sprouty RTK signaling antagonist 2)
- ACY1 (aminoacylase 1)
- WIPI1 (WD repeat domain, phosphoinositide interacting 1)
- MLPH (melanophilin)
- RCAN1 (regulator of calcineurin 1)
- TMEM115 (transmembrane protein 115)
- APOD (apolipoprotein D)
- TYR (tyrosinase)
- NACC2 (NACC family member 2)
- RETSAT (retinol saturase)
- RHOJ (ras homolog family member J)
- TNFRSF14 (TNF receptor superfamily member 14)
- ASB9 (ankyrin repeat and SOCS box containing 9)
- CEACAM1 (CEA cell adhesion molecule 1)
- ETV4 (ETS variant transcription factor 4)
- OPHN1 (oligophrenin 1)
- APEH (acylaminoacyl-peptide hydrolase)
- PTPRH (protein tyrosine phosphatase receptor type H)
- GJB1 (gap junction protein beta 1)
- ARHGEF11 (Rho guanine nucleotide exchange factor 11)
- SDCBP (syndecan binding protein)
- TMF1 (TATA element modulatory factor 1)
- BUD23 (BUD23 rRNA methyltransferase and ribosome maturation factor)
- BST1 (bone marrow stromal cell antigen 1)
- NUDT4 (nudix hydrolase 4)
- CTSZ (cathepsin Z)
- POMP (proteasome maturation protein)
- RNF125 (ring finger protein 125)
- RPS27L (ribosomal protein S27 like)
- CALU (calumenin)
- COQ10B (coenzyme Q10B)
- HEXB (hexosaminidase subunit beta)
- GNG12 (G protein subunit gamma 12)
- PLEKHB2 (pleckstrin homology domain containing B2)
- STX7 (syntaxin 7)
- LYZ (lysozyme)
- MFGE8 (milk fat globule EGF and factor V/VIII domain containing)
- SPRY4 (sprouty RTK signaling antagonist 4)
- ABCG5 (ATP binding cassette subfamily G member 5)
- PLOD3 (procollagen-lysine,2-oxoglutarate 5-dioxygenase 3)
- SERPINA3 (serpin family A member 3)
- ATP10B (ATPase phospholipid transporting 10B (putative))
- RPS6KA3 (ribosomal protein S6 kinase A3)
- NPAS2 (neuronal PAS domain protein 2)
- FARP2 (FERM, ARH/RhoGEF and pleckstrin domain protein 2)
- MIA (MIA SH3 domain containing)
- PRKCD (protein kinase C delta)
- GPAT3 (glycerol-3-phosphate acyltransferase 3)
- VEPH1 (ventricular zone expressed PH domain containing 1)
- ADGRE5 (adhesion G protein-coupled receptor E5)
- BAMBI (BMP and activin membrane bound inhibitor)
- ABCD1 (ATP binding cassette subfamily D member 1)
- EGR3 (early growth response 3)
- ETV5 (ETS variant transcription factor 5)
- NFATC2 (nuclear factor of activated T cells 2)
- ST7 (suppression of tumorigenicity 7)
- SGK1 (serum/glucocorticoid regulated kinase 1)
- HPS5 (HPS5 biogenesis of lysosomal organelles complex 2 subunit 2)
- ARHGAP18 (Rho GTPase activating protein 18)
- GLMP (glycosylated lysosomal membrane protein)
- NES (nestin)
- PARVA (parvin alpha)
- ATP6V1E1 (ATPase H+ transporting V1 subunit E1)
- SLC35B2 (solute carrier family 35 member B2)
- ERBB3 (erb-b2 receptor tyrosine kinase 3)
- MIMS2 (mitochondrial inner membrane structural 2)
- NBL1 (NBL1, DAN family BMP antagonist)
- GALE (UDP-galactose-4-epimerase)
- SPCS1 (signal peptidase complex subunit 1)
- LRPAP1 (LDL receptor related protein associated protein 1)
- MAFF (MAF bZIP transcription factor F)
- QPCT (glutaminyl-peptide cyclotransferase)
- CHST6 (carbohydrate sulfotransferase 6)
- HOXB8 (homeobox B8)
- PRSS33 (serine protease 33)
- SH3TC2 (SH3 domain and tetratricopeptide repeats 2)
- SLC35D2 (solute carrier family 35 member D2)
- PRKAG1 (protein kinase AMP-activated non-catalytic subunit gamma 1)
- EPS8 (EGFR pathway substrate 8, signaling adaptor)
- CTSA (cathepsin A)
- TEX264 (testis expressed 264, ER-phagy receptor)
- CD59 (CD59 molecule (CD59 blood group))
- UBE3C (ubiquitin protein ligase E3C)
- PHLDA2 (pleckstrin homology like domain family A member 2)
- INPP4B (inositol polyphosphate-4-phosphatase type II B)
- ANXA5 (annexin A5)
- GSTO1 (glutathione S-transferase omega 1)
- TWF1 (twinfilin actin binding protein 1)
- INPP5F (inositol polyphosphate-5-phosphatase F)
- GPR143 (G protein-coupled receptor 143)
- GLB1 (galactosidase beta 1)
- GSN (gelsolin)
- PLPP3 (phospholipid phosphatase 3)
- CYP27A1 (cytochrome P450 family 27 subfamily A member 1)
- THEM4 (thioesterase superfamily member 4)
- FMN1 (formin 1)
- ARFGEF2 (ARF guanine nucleotide exchange factor 2)
- CD63 (CD63 molecule)
- TAX1BP1 (Tax1 binding protein 1)
- ATOX1 (antioxidant 1 copper chaperone)
- GDF15 (growth differentiation factor 15)
- CHPT1 (choline phosphotransferase 1)
- RAB17 (RAB17, member RAS oncogene family)
- COL5A3 (collagen type V alpha 3 chain)
- CMTM6 (CKLF like MARVEL transmembrane domain containing 6)
- HOXB5 (homeobox B5)
- PMP22 (peripheral myelin protein 22)
- SUCLG2 (succinate-CoA ligase GDP-forming subunit beta)

Set: GENES_CORRELATED_WITH_MAPK1_DEPENDENCY
Genes correlated with the sensitivity to CRISPR knockdown of gene MAPK1. The procedure to generate this gene set is as follows: we began by generating a CRISPR sensitivity vector using the negative relative cell viability readouts from the DepMap CRISPR screen (release 25Q3, Broad Institute) for gene MAPK1. We aligned this dependency data with DepMap global mRNA expression data (CCLE mRNA, release 25Q3), retaining only the 1,106 cell lines present in both datasets. The overlapping samples were randomly partitioned into a Training Set (66%) and a Test Set (34%). Using an information-theoretic association metric, we quantified the association between the CRISPR dependency target and the mRNA expression of every gene in the training set. This process ranked genes based on how closely their expression aligned with the specific gene MAPK1 CRISPR dependency. Subsequently, we performed a gene set optimization procedure. Using varying numbers of the top-ranked genes we constructed candidate gene signatures. We then computed the association of their ssGSEA-derived enrichment scores against the CRISPR target, and identified the gene set size that maximized the association score in the training data. This procedure defined the final genetic perturbation-based gene set for gene MAPK1. Finally, we validated the gene set against the target in the test set to ensure it exceeded a minimum association threshold (0.20).
